Organism: Homo sapiens
Source: Enrichr library LINCS L1000 Chem Pert
Set type: genes differentially expressed after treatment with a drug or compound
Resource: https://clue.io/

Up-regulated or higher (35):
- ADARB1 (adenosine deaminase RNA specific B1)
- ADH5 (alcohol dehydrogenase 5 (class III), chi polypeptide)
- ALDH1A3 (aldehyde dehydrogenase 1 family member A3)
- ARID4B (AT-rich interaction domain 4B)
- ASB4 (ankyrin repeat and SOCS box containing 4)
- ASPN (asporin)
- ASRGL1 (asparaginase and isoaspartyl peptidase 1)
- ATP2B3 (ATPase plasma membrane Ca2+ transporting 3)
- BTF3P11 (basic transcription factor 3 pseudogene 11)
- CALY (calcyon neuron specific vesicular protein)
- CAPZA2 (capping actin protein of muscle Z-line subunit alpha 2)
- CCHCR1 (coiled-coil alpha-helical rod protein 1)
- CDH3 (cadherin 3)
- CEP76 (centrosomal protein 76)
- CFAP68 (cilia and flagella associated protein 68)
- CPD (carboxypeptidase D)
- DYNC1LI2 (dynein cytoplasmic 1 light intermediate chain 2)
- GNG5 (G protein subunit gamma 5)
- HIC2 (HIC ZBTB transcriptional repressor 2)
- HLTF (helicase like transcription factor)
- IGHM (immunoglobulin heavy constant mu)
- ITGA4 (integrin subunit alpha 4)
- KARS1 (lysyl-tRNA synthetase 1)
- KBTBD2 (kelch repeat and BTB domain containing 2)
- MPZL1 (myelin protein zero like 1)
- OR10J1 (olfactory receptor family 10 subfamily J member 1)
- PGAM1 (phosphoglycerate mutase 1)
- PKLR (pyruvate kinase L/R)
- PLCE1 (phospholipase C epsilon 1)
- PTMA (prothymosin alpha)
- SERPINB13 (serpin family B member 13)
- SOS2 (SOS Ras/Rho guanine nucleotide exchange factor 2)
- SOX11 (SRY-box transcription factor 11)
- SPINK2 (serine peptidase inhibitor Kazal type 2)
- TBC1D1 (TBC1 domain family member 1)

Down-regulated or lower (10):
- EPB41L1 (erythrocyte membrane protein band 4.1 like 1)
- DNTTIP2 (deoxynucleotidyltransferase terminal interacting protein 2)
- ADGRB1 (adhesion G protein-coupled receptor B1)
- WDR26 (WD repeat domain 26)
- GOLPH3 (golgi phosphoprotein 3)
- ATF4 (activating transcription factor 4)
- BAHD1 (bromo adjacent homology domain containing 1)
- ATAD2 (ATPase family AAA domain containing 2)
- BABAM2 (BRISC and BRCA1 A complex member 2)
- B4GALT7 (beta-1,4-galactosyltransferase 7)

Gene list: CPC004 PC3 24H-fipronil-10.0
